Trimetrexate_A-427
Homo sapiens, Harmonizome dataset Tahoe Therapeutics Tahoe 100M Perturbation Atlas

Trimetrexate perturbation in A-427 cell line (Tahoe Therapeutics)

Set type: drug perturbation
Association: gene-drug perturbation associations by differential expression of gene following drug perturbation
Measurement: gene expression by RNA-seq

Increased expression (100):
- AREG (amphiregulin)
- SEMA3A (semaphorin 3A)
- HSP90AB1 (heat shock protein 90 alpha family class B member 1)
- VMP1 (vacuole membrane protein 1)
- TMSB10 (thymosin beta 10)
- SLC2A3 (solute carrier family 2 member 3)
- RPS12 (ribosomal protein S12)
- JMJD1C (jumonji domain containing 1C)
- ZSWIM6 (zinc finger SWIM-type containing 6)
- FTL (ferritin light chain)
- SEMA3C (semaphorin 3C)
- DCBLD2 (discoidin, CUB and LCCL domain containing 2)
- UAP1 (UDP-N-acetylglucosamine pyrophosphorylase 1)
- RPS6 (ribosomal protein S6)
- RPS2 (ribosomal protein S2)
- EPHA6 (EPH receptor A6)
- HERC4 (HECT and RLD domain containing E3 ubiquitin protein ligase 4)
- HIVEP2 (HIVEP zinc finger 2)
- CCNL1 (cyclin L1)
- EFNA5 (ephrin A5)
- ANKRD12 (ankyrin repeat domain 12)
- HMGA2 (high mobility group AT-hook 2)
- MBD5 (methyl-CpG binding domain protein 5)
- GSK3B (glycogen synthase kinase 3 beta)
- PDE4D (phosphodiesterase 4D)
- PCBP2 (poly(rC) binding protein 2)
- EXOC6B (exocyst complex component 6B)
- RCOR1 (REST corepressor 1)
- NDUFV2 (NADH:ubiquinone oxidoreductase core subunit V2)
- POTEF (POTE ankyrin domain family member F)
- ADGRG6 (adhesion G protein-coupled receptor G6)
- RPS26 (ribosomal protein S26)
- TXNRD1 (thioredoxin reductase 1)
- AKAP9 (A-kinase anchoring protein 9)
- CELF2 (CUGBP Elav-like family member 2)
- ELP4 (elongator acetyltransferase complex subunit 4)
- PDGFC (platelet derived growth factor C)
- MARCHF4 (membrane associated ring-CH-type finger 4)
- CNRIP1 (cannabinoid receptor interacting protein 1)
- HDAC9 (histone deacetylase 9)
- QTMAN (queuosine-tRNA mannosyltransferase)
- TFPI (tissue factor pathway inhibitor)
- PSME4 (proteasome activator subunit 4)
- CARD16 (caspase recruitment domain family member 16)
- ZBTB20 (zinc finger and BTB domain containing 20)
- CAMKMT (calmodulin-lysine N-methyltransferase)
- TPI1 (triosephosphate isomerase 1)
- TMBIM6 (transmembrane BAX inhibitor motif containing 6)
- TSC22D2 (TSC22 domain family member 2)
- RNF128 (ring finger protein 128)
- PPP6R3 (protein phosphatase 6 regulatory subunit 3)
- PPP1R12A (protein phosphatase 1 regulatory subunit 12A)
- SIPA1L1 (signal induced proliferation associated 1 like 1)
- YAP1 (Yes1 associated transcriptional regulator)
- CDK19 (cyclin dependent kinase 19)
- PHC3 (polyhomeotic homolog 3)
- MBNL1 (muscleblind like splicing regulator 1)
- MPG (N-methylpurine DNA glycosylase)
- KMT2C (lysine methyltransferase 2C)
- YWHAZ (tyrosine 3-monooxygenase/tryptophan 5-monooxygenase activation protein zeta)
- OXR1 (oxidation resistance 1)
- MED13L (mediator complex subunit 13L)
- DENND5A (DENN domain containing 5A)
- PUM2 (pumilio RNA binding family member 2)
- WWOX (WW domain containing oxidoreductase)
- GPHN (gephyrin)
- SYNE2 (spectrin repeat containing nuclear envelope protein 2)
- ATP11A (ATPase phospholipid transporting 11A)
- BRWD1 (bromodomain and WD repeat domain containing 1)
- KPNA4 (karyopherin subunit alpha 4)
- PEG10 (paternally expressed 10)
- RAPGEF6 (Rap guanine nucleotide exchange factor 6)
- BRD2 (bromodomain containing 2)
- SEC31A (SEC31 homolog A, COPII component)
- RPS21 (ribosomal protein S21)
- MAP3K14 (mitogen-activated protein kinase kinase kinase 14)
- CCSER1 (coiled-coil serine rich protein 1)
- ETNK1 (ethanolamine kinase 1)
- SLC38A2 (solute carrier family 38 member 2)
- INTS6 (integrator complex subunit 6)
- AKT3 (AKT serine/threonine kinase 3)
- UMAD1 (UBAP1-MVB12-associated (UMA) domain containing 1)
- ANKRD17 (ankyrin repeat domain 17)
- PNN (pinin, desmosome associated protein)
- NFAT5 (nuclear factor of activated T cells 5)
- ITGB1 (integrin subunit beta 1)
- RPLP2 (ribosomal protein lateral stalk subunit P2)
- MYPN (myopalladin)
- MYL6 (myosin light chain 6)
- USP34 (ubiquitin specific peptidase 34)
- MIPOL1 (mirror-image polydactyly 1)
- ANKS1B (ankyrin repeat and sterile alpha motif domain containing 1B)
- QKI (QKI, KH domain containing RNA binding)
- RPS19 (ribosomal protein S19)
- FBXL17 (F-box and leucine rich repeat protein 17)
- METTL15 (methyltransferase 15, mitochondrial 12S rRNA N4-cytidine)
- RPL12 (ribosomal protein L12)
- SRRM1 (serine and arginine repetitive matrix 1)
- NEGR1 (neuronal growth regulator 1)
- GPBP1 (GC-rich promoter binding protein 1)

Decreased expression (100):
VIM, HSP90B1, NLGN1, GAPDH, ALDH1A1, ACTG1, SCD, IFIH1, MYL12B, AHNAK, CUBN, TPT1, KPNB1, HSPA5, PTMA, CANX, CCND1, TMEM123, MKI67, ASPH, VDAC1, CALR, ERO1A, TPM4, TM4SF1,
PABPC1, PGK1, ARL6IP1, CENPF, CLDN1, HMGA1, LDHA, WDR45B, S100A10, BRI3BP, PDIA3, RPS27A, LRRTM4, KHDRBS1, MYL12A, TOP2A, SERPINB2, ZNF804A, NUCKS1, SMURF2, PRR11, STARD4, CAVIN1, TUBA1C, ACTR2,
NAP1L1, PRKDC, HNRNPD, ROBO2, SBNO1, RPL35A, FAM110C, CCT8, ENO1, ANXA2, HMGB1, NHSL1, ASPM, NCAPD2, STIP1, LMAN1, RPL19, SRGAP1, GFPT1, RPL38, YWHAB, PTPRF, G3BP1, RAN, RAI14,
ANKHD1, SLC38A1, RAB1A, LOC112694756, RPS24, ROCK2, RSL1D1, DEK, GNB1, EPCAM, CHD4, UNC13A, FUS, ICAM1, HNRNPAB, ERC1, TRMT112, OSMR, MAP1B, WSB1, RNF213, TUBB, LARS1, RHOQ, CTTN
